Set: IER3
Organism: Homo sapiens
Source: Harmonizome dataset CM4AI KOLF21J CRISPRi Gene Perturbation Atlas
Set type: gene perturbation
Association: gene-gene perturbation associations by differential expression of gene A following perturbation of gene B
Measurement: gene expression by RNA-seq
immediate early response 3. This gene functions in the protection of cells from Fas- or tumor necrosis factor type alpha-induced apoptosis. Partially degraded and unspliced transcripts are found after virus infection in vitro, but these transcripts are not found in vivo and do not generate a valid protein. [provided by RefSeq, Jul 2008] (NCBI Entrez Gene Database, 8870)

Increased expression (264):
EMP1, ALOX15B, ACSBG2, S100A14, ERAS, ANXA1, MSR1, SULT1A2, FCGR2A, KLK14, PKM, PRM1, FBP2, TBXA2R, SH2D6, TLR7, KLK5, CELF6, CFAP141, CHRNB2, TMEM14B, TFAP2E, AKNAD1, CFAP157, ARHGDIB,
ABRA, SPATS1, CS, SYDE1, LURAP1L, CHRNG, SLC26A1, CXorf65, PDZD9, BSND, RFK, GFRA3, RASSF10, SPAM1, PDRG1, WNT3A, PGAM2, PKP1, ZBTB42, MUC5B, ARSF, ARHGEF15, GCKR, THRSP, SFTPB,
C1orf146, FABP12, CRIP1, F2, ADAT3, MMP20, FBLN7, ALPK2, MYOM1, GSTM5, NME5, LRRC56, CLEC14A, KCNJ4, PAX6, PAX5, GFAP, XCL1, RSPO3, DIRAS3, ATOH8, INHBB, EPCIP, ACER1, ELOVL3,
FIMP1, TRIM31, RDH8, BDKRB2, DOK2, RAB36, GRAP, F5, YPEL4, GBP6, TMEM275, VMA22, ADAMTSL4-AS2, KIF1C-AS1, CIMAP1D, CCDC188, GARIN1A, MPIG6B, CPLANE2, TASL, DEPP1, GPR85, ZAR1L, LRRC73, ACTL10,
GAGE2A, LIPC, ELAVL4, CPNE6, BPIFA2, SCARA5, P2RY2, UQCRC2, SACM1L, RHOXF2, TNFRSF14, MAG, ARMS2, TBX3, SLC9A2, RNF113B, AWAT1, NPNT, CYP3A4, FCER2, LIX1, CKM, INHBC, HMX2, AGR2,
CT55, EDN2, GP5, KCNS3, C11orf91, HSPA1L, ADAM7, CGB7, FAM209A, ENTPD3, DNAJB13, AKR1B10, ITGBL1, TMSB10, NIPAL4, CMTM2, GBA3, PMP2, C17orf107, CCDC8, CCSAP, VAX2, NACA2, MCCD1, CCDC184,
IP6K2, ZIM2, PENK, PLCD4, CD27, RGS8, LY6G6D, RIN1, OTP, GBX2, IP6K1, PDCD1LG2, TF, CCL17, SRRT, GATA2, EGR2, ZFP92, GOLGA8T, TTC16, C20orf144, CTXN2, ITGA11, DKK1, PSORS1C1,
NPB, CHAD, NR4A3, RAMP1, CD86, CHRDL2, PADI3, DNAH2, CLCNKB, CCNO, CD3E, PCDHGA12, TMEM215, FRMPD1, TMEM221, TGM2, TIE1, FUT6, CARNS1, ECM1, TMIGD2, ZXDA, TRPM5, ASCL2, LPAR5,
FRMPD2, MAEL, NLRP3, HMX3, ICAM5, IRX1, DDX4, PRR22, TRAPPC8, AARSD1, ELF3, CDK12, HBQ1, LMF2, LYST, SOSTDC1, C1orf167, LINGO3, NTSR1, NAALAD2, NAPRT, CRLS1, NAF1, C11orf87, LRRC36,
LMAN2, SIRT6, CRABP2, SUMO2, PHYHIPL, FGFR4, CCDC28A, H1-10, GLT8D1, NAV1, FRMD4B, MPHOSPH6, RWDD3, ZNF775, ORC5, ARMH1, COL9A3, ZDHHC1, NRK, MPHOSPH10, PHF3, SGCD, RARG, ZNF235, NAA20,
PTPRN2, CD2AP, UNC80, SPTAN1, TM6SF2, ITM2C, CFAP410, YBEY, CHPF, GOLGA2, TET1, ING5, MRPL41, IGDCC3

Decreased expression (141):
- HIVEP1 (HIVEP zinc finger 1)
- PYGM (glycogen phosphorylase, muscle associated)
- C16orf96 (chromosome 16 open reading frame 96)
- ELAPOR1 (endosome-lysosome associated apoptosis and autophagy regulator 1)
- ACSL6 (acyl-CoA synthetase long chain family member 6)
- SLC49A3 (solute carrier family 49 member 3)
- MYL7 (myosin light chain 7)
- ZNF365 (zinc finger protein 365)
- GFPT2 (glutamine--fructose-6-phosphate transaminase 2)
- IER3 (immediate early response 3)
- FGFR3 (fibroblast growth factor receptor 3)
- PWWP2B (PWWP domain containing 2B)
- INHBE (inhibin subunit beta E)
- TMCC3 (transmembrane and coiled-coil domain family 3)
- FGD1 (FYVE, RhoGEF and PH domain containing 1)
- HHIPL1 (HHIP like 1)
- MCL1 (MCL1 apoptosis regulator, BCL2 family member)
- KAT2B (lysine acetyltransferase 2B)
- PEDS1 (plasmanylethanolamine desaturase 1)
- RAPGEF3 (Rap guanine nucleotide exchange factor 3)
- TRIM3 (tripartite motif containing 3)
- TMLHE (trimethyllysine hydroxylase, epsilon)
- TDP2 (tyrosyl-DNA phosphodiesterase 2)
- NTF3 (neurotrophin 3)
- FLT1 (fms related receptor tyrosine kinase 1)
- FOXP3 (forkhead box P3)
- UNC13C (unc-13 homolog C)
- EIF2S3 (eukaryotic translation initiation factor 2 subunit gamma)
- FRMD1 (FERM domain containing 1)
- RGPD6 (RANBP2 like and GRIP domain containing 6)
- B3GNT3 (UDP-GlcNAc:betaGal beta-1,3-N-acetylglucosaminyltransferase 3)
- FGF9 (fibroblast growth factor 9)
- ZBED6 (zinc finger BED-type containing 6)
- KCNE2 (potassium voltage-gated channel subfamily E regulatory subunit 2)
- ATG4A (autophagy related 4A cysteine peptidase)
- SYTL4 (synaptotagmin like 4)
- SYTL3 (synaptotagmin like 3)
- SPDYE2B (speedy/RINGO cell cycle regulator family member E2B)
- HGF (hepatocyte growth factor)
- TFF3 (trefoil factor 3)
- TPTE (transmembrane phosphatase with tensin homology)
- TMEM190 (transmembrane protein 190)
- LDB3 (LIM domain binding 3)
- FMO1 (flavin containing dimethylaniline monoxygenase 1)
- NOX3 (NADPH oxidase 3)
- CALHM2 (calcium homeostasis modulator family member 2)
- FAM20B (FAM20B glycosaminoglycan xylosylkinase)
- C2CD4D (C2 calcium dependent domain containing 4D)
- NTF4 (neurotrophin 4)
- PCDHA1 (protocadherin alpha 1)
- COX7A1 (cytochrome c oxidase subunit 7A1)
- DEFB131B (defensin beta 131B)
- RSAD2 (radical S-adenosyl methionine domain containing 2)
- SPINK1 (serine peptidase inhibitor Kazal type 1)
- BAIAP3 (BAI1 associated protein 3)
- CPED1 (cadherin like and PC-esterase domain containing 1)
- GLIS1 (GLIS family zinc finger 1)
- ZNF730 (zinc finger protein 730)
- TTC6 (tetratricopeptide repeat domain 6)
- ARL6IP1 (ARL6 interacting reticulophagy regulator 1)
- THSD4 (thrombospondin type 1 domain containing 4)
- STEAP1B (STEAP family member 1B)
- RASSF8 (Ras association domain family member 8)
- SLC11A2 (solute carrier family 11 member 2)
- WNT2B (Wnt family member 2B)
- KCNH8 (potassium voltage-gated channel subfamily H member 8)
- COA1 (cytochrome c oxidase assembly factor 1)
- GBGT1 (globoside alpha-1,3-N-acetylgalactosaminyltransferase 1 (FORS blood group))
- ZXDB (zinc finger X-linked duplicated B)
- CDC25B (cell division cycle 25B)
- CAND2 (cullin associated and neddylation dissociated 2 (putative))
- ADAMTSL4 (ADAMTS like 4)
- FOSL2 (FOS like 2, AP-1 transcription factor subunit)
- TNFRSF8 (TNF receptor superfamily member 8)
- SLC38A5 (solute carrier family 38 member 5)
- OBSL1 (obscurin like cytoskeletal adaptor 1)
- ZNF496 (zinc finger protein 496)
- BRCC3 (BRCA1/BRCA2-containing complex subunit 3)
- ANK2 (ankyrin 2)
- TNNC2 (troponin C2, fast skeletal type)
- DYRK1A (dual specificity tyrosine phosphorylation regulated kinase 1A)
- WDR82 (WD repeat domain 82)
- ZNF875 (zinc finger protein 875)
- CTPS2 (CTP synthase 2)
- STK33 (serine/threonine kinase 33)
- MAT2A (methionine adenosyltransferase 2A)
- NINJ2 (ninjurin 2)
- SLC13A4 (solute carrier family 13 member 4)
- G0S2 (G0/G1 switch 2)
- DNAI3 (dynein axonemal intermediate chain 3)
- SLC8A3 (solute carrier family 8 member A3)
- REC114 (REC114 meiotic recombination protein)
- TMEM181 (transmembrane protein 181)
- NT5DC2 (5'-nucleotidase domain containing 2)
- CKLF (chemokine like factor)
- DDX10 (DEAD-box helicase 10)
- TMEM42 (transmembrane protein 42)
- UBR4 (ubiquitin protein ligase E3 component n-recognin 4)
- PARP14 (poly(ADP-ribose) polymerase family member 14)
- MRO (maestro)
- DACT2 (dishevelled binding antagonist of beta catenin 2)
- NDRG4 (NDRG family member 4)
- STXBP5L (syntaxin binding protein 5L)
- C1QTNF6 (C1q and TNF related 6)
- H2AC7 (H2A clustered histone 7)
- DOCK4 (dedicator of cytokinesis 4)
- ODR4 (odr-4 GPCR localization factor homolog)
- USP13 (ubiquitin specific peptidase 13)
- AP2A1 (adaptor related protein complex 2 subunit alpha 1)
- HAUS6 (HAUS augmin like complex subunit 6)
- NUTM1 (NUT midline carcinoma family member 1)
- SNX14 (sorting nexin 14)
- GPR137B (G protein-coupled receptor 137B)
- MYL12A (myosin light chain 12A)
- PMM1 (phosphomannomutase 1)
- VEGFC (vascular endothelial growth factor C)
- LARP4B (La ribonucleoprotein 4B)
- ADCYAP1R1 (ADCYAP receptor type I)
- TCF7L2 (transcription factor 7 like 2)
- TASP1 (taspase 1)
- RFTN1 (raftlin, lipid raft linker 1)
- KIF5A (kinesin family member 5A)
- TMEM238 (transmembrane protein 238)
- CBLL1 (Cbl proto-oncogene like 1)
- GP6 (glycoprotein VI platelet)
- HES1 (hes family bHLH transcription factor 1)
- DAZAP2 (DAZ associated protein 2)
- EMC1 (ER membrane protein complex subunit 1)
- FYTTD1 (forty-two-three domain containing 1)
- ACTR1A (actin related protein 1A)
- LONP2 (lon peptidase 2, peroxisomal)
- GCC2 (GRIP and coiled-coil domain containing 2)
- ARHGEF40 (Rho guanine nucleotide exchange factor 40)
- LIMD1 (LIM domain containing 1)
- PFKFB3 (6-phosphofructo-2-kinase/fructose-2,6-biphosphatase 3)
- ERVMER34-1 (endogenous retrovirus group MER34 member 1, envelope)
- RIF1 (replication timing regulatory factor 1)
- PHOSPHO2 (phosphatase, orphan 2)
- FOXL2NB (FOXL2 neighbor)
- EBLN2 (endogenous Bornavirus like nucleoprotein 2)
- GTF3C5 (general transcription factor IIIC subunit 5)
